Organism: Homo sapiens
Source: CM4AI KOLF21J CRISPRi Gene Perturbation Atlas, Harmonizome

Up-regulated genes (243):
EEIG2, APOBEC1, LPIN1, DLGAP2, IFI35, HLA-DQA1, AMDHD1, PLA2G5, ADRB3, SLCO1B3, PIP4P2, BRICD5, C22orf42, TAS2R41, SAA2, SH2D7, S1PR5, SLC6A20, GUCY2D, SRP68, OR13A1, GPBAR1, TRPM5, CTSZ, PRDM15,
AGTR1, TRPM2, IZUMO4, PTH2, P2RX2, CLCNKA, CELA2A, MYO1B, OVOL3, F5, MYOM3, MYLK, KCNE2, CERKL, CHRDL2, TMPRSS11F, MMP12, GPR150, NCCRP1, ANXA8, RSRC1, NT5C1B, CC2D2B, ICAM4, ATF2,
HOGA1, ALX4, CCNA1, SACK1C, GAGE10, MYL10, CALCA, TIMM10B, MC5R, RAD51AP2, HPGDS, CFAP47, EGFL8, EIF4H, SLC38A3, PSG8, SLC6A4, DNAAF6, SLC30A10, IRX5, TEKTIP1, SYTL5, PADI1, SLCO2B1, HOOK2,
TRPS1, TLR6, SPON2, GRIN1, FBRS, VPS39, SOX21, GBP4, CES4A, UBE3C, RIMBP3C, EOLA1, FAM163A, MYT1L, ANKRD20A1, H3C3, TMPRSS13, ZAR1L, GPR151, MFAP4, MAN2C1, GABRG3, WWTR1, MLPH, COLEC10,
GPR142, SPINK14, CLEC4D, KCNE4, KCNC2, EBLN1, TIGIT, NTN5, MEPE, KIF2B, LCMT1, RGS13, FEZ2, ERVMER34-1, TAF9B, OR2A1, PI16, SFTPB, IL11, C17orf113, ASB12, ORM2, AANAT, UGT2A1, MEIS2,
IL12RB1, CCDC92, FHIP2A, CLYBL, XCL1, NCK2, ANKRD30B, SLC5A7, FXYD5, ELP3, CCDC198, PSD2, TMCO1, MAPKAP1, SLC15A5, PNLIPRP1, ZNF726, MAMDC4, FRMD7, POLR3C, SPATA25, PMM2, ZBED5, IL36G, COMP,
RHCE, CYP27B1, AZU1, BEND2, STARD10, SMC4, SLX1A, ESAM, ANXA2R, LHX9, KASH5, NOD2, C2CD5, HMX1, SLC11A1, AP5B1, SLC16A9, GDA, FABP12, SLC23A3, CYP2E1, NEDD1, PTPRQ, LGALS2, C3orf80,
FAM131C, SPRED2, MYO9A, GLS, KCNH4, FIBIN, DNAAF19, ANGPTL6, MORC1, C2CD4B, CBLN1, VSIG10L2, MRPL52, PTGS2, KRT40, TMIGD3, XPNPEP2, ATOSA, RTL5, HHIPL2, MBLAC1, RAB5A, CSF1R, TBX10, PRDM1,
ITIH2, ZNF491, HMBOX1, S100A14, OR52N2, SYT15B, USP17L2, SMIM7, AMN, F2RL3, ZNF541, LGALS4, LOXL4, ATP2C2, GPR37L1, RAPGEF6, IL17B, OR3A3, FAT3, AGFG2, HBA2, CDH17, SPINK9, VWA3A, RIBC1,
GBX1, ADCY4, KSR2, STON1, ZCCHC12, IBSP, GOLGA6A, IFIT2, RIN1, ZC4H2, IGIP, GAB4, ARID1B, RBP2, TSHZ1, DCLK3, PUF60, MCHR2

Silenced gene: DGCR6L
